Set: CPD002 PC3 24H-primaquine diphosphate-10.0
Species: Homo sapiens
Database: Enrichr library LINCS L1000 Chem Pert
Set type: genes differentially expressed after treatment with a drug or compound
Resource: https://clue.io/

Up-regulated or higher (53):
AASS, ABI2, ADRA1A, AICDA, AKAP13, ANGEL2, ARHGAP28, ARID4B, BRD3OS, BTD, CBLL1, CCL2, CDC42EP1, CENPN, CEP76, CPD, FERMT2, GADD45B, GTF3C2, HNRNPL, ICAM2, IFT122, IGF1R, IGHM, IL16,
INTS9, ITPR1, ITSN1, KATNA1, KCNJ5, KLHL21, LSM14A, MARS1, MBNL1, MLEC, MLNR, NEU2, OTOF, PAX4, PCBD1, PDGFRA, PHKA1, PLCE1, PRAF2, PRPF18, PRPF4, PTN, PWP1, RBMS1, SYNRG,
TBC1D1, USP15, WASHC3

Down-regulated or lower (23):
- ACO2 (aconitase 2)
- ACRV1 (acrosomal vesicle protein 1)
- AKR1C1 (aldo-keto reductase family 1 member C1)
- ARMCX6 (armadillo repeat containing X-linked 6)
- ATP2B2 (ATPase plasma membrane Ca2+ transporting 2)
- B4GALT7 (beta-1,4-galactosyltransferase 7)
- CCDC85B (coiled-coil domain containing 85B)
- CCL5 (C-C motif chemokine ligand 5)
- CGREF1 (cell growth regulator with EF-hand domain 1)
- COL8A1 (collagen type VIII alpha 1 chain)
- DHRS12 (dehydrogenase/reductase 12)
- DHRS2 (dehydrogenase/reductase 2)
- DNAH17 (dynein axonemal heavy chain 17)
- ENOPH1 (enolase-phosphatase 1)
- FBXO38 (F-box protein 38)
- GP2 (glycoprotein 2)
- H3C11 (H3 clustered histone 11)
- IKBKB (inhibitor of nuclear factor kappa B kinase subunit beta)
- KYAT3 (kynurenine aminotransferase 3)
- LINC00574 (long independently transcribed non-coding RNA 574)
- PRKACA (protein kinase cAMP-activated catalytic subunit alpha)
- PSMC6 (proteasome 26S subunit, ATPase 6)
- ZMIZ1 (zinc finger MIZ-type containing 1)
